Organism: Homo sapiens
Source: Enrichr library LINCS L1000 Chem Pert
Set type: genes differentially expressed after treatment with a drug or compound
Resource: https://clue.io/

Up-regulated or higher (28):
- ATP2B1 (ATPase plasma membrane Ca2+ transporting 1)
- C1orf54 (chromosome 1 open reading frame 54)
- C6orf62 (chromosome 6 open reading frame 62)
- CARTPT (CART prepropeptide)
- CD4 (CD4 molecule)
- CGA (glycoprotein hormones, alpha polypeptide)
- CIB2 (calcium and integrin binding family member 2)
- CMAS (cytidine monophosphate N-acetylneuraminic acid synthetase)
- CYP2C9 (cytochrome P450 family 2 subfamily C member 9)
- DNMT3L (DNA methyltransferase 3 like)
- GP2 (glycoprotein 2)
- H4C3 (H4 clustered histone 3)
- HTR5A (5-hydroxytryptamine receptor 5A)
- KBTBD11 (kelch repeat and BTB domain containing 11)
- KCNK5 (potassium two pore domain channel subfamily K member 5)
- L1CAM (L1 cell adhesion molecule)
- NPR2 (natriuretic peptide receptor 2)
- NR3C1 (nuclear receptor subfamily 3 group C member 1)
- PLEKHH3 (pleckstrin homology, MyTH4 and FERM domain containing H3)
- PPP1R14B (protein phosphatase 1 regulatory inhibitor subunit 14B)
- RNASEH2A (ribonuclease H2 subunit A)
- RRAGA (Ras related GTP binding A)
- SLC29A1 (solute carrier family 29 member 1 (Augustine blood group))
- SLC30A10 (solute carrier family 30 member 10)
- ZSCAN12 (zinc finger and SCAN domain containing 12)
- ZSCAN16 (zinc finger and SCAN domain containing 16)
- ZYX (zyxin)
- ZZEF1 (zinc finger ZZ-type and EF-hand domain containing 1)

Down-regulated or lower (19):
- ALDOB (aldolase, fructose-bisphosphate B)
- BBLN (bublin coiled coil protein)
- BBS4 (Bardet-Biedl syndrome 4)
- CALR (calreticulin)
- CCL18 (C-C motif chemokine ligand 18)
- CCND3 (cyclin D3)
- CDH10 (cadherin 10)
- COL11A2 (collagen type XI alpha 2 chain)
- CPOX (coproporphyrinogen oxidase)
- ERAL1 (Era like 12S mitochondrial rRNA chaperone 1)
- NELFB (negative elongation factor complex member B)
- NET1 (neuroepithelial cell transforming 1)
- OXCT1 (3-oxoacid CoA-transferase 1)
- PRR15L (proline rich 15 like)
- PRR7 (proline rich 7, synaptic)
- TJP1 (tight junction protein 1)
- TM9SF3 (transmembrane 9 superfamily member 3)
- UBE3B (ubiquitin protein ligase E3B)
- ZWINT (ZW10 interacting kinetochore protein)

Set: CPC007 PC3 6H-BRD-K58679021-10.0
